BRD-K87737963_CYT387_BT20_3_h_1.11_um
Homo sapiens, Harmonizome dataset LINCS L1000 CMAP Signatures of Differentially Expressed Genes for Small Molecules

Set type: small molecule perturbation
Association: gene-small molecule associations by differential expression of gene following small molecule perturbation
Measurement: gene expression by L1000 assay

Increased expression (10):
AKR1C2, ANK3, EIF5A, FGG, FKBP10, KLHL21, LAPTM4B, OBSL1, PLAGL1, ZNF91

Decreased expression (10):
CEACAM5, NUP85, PTGDS, PLK1, PALLD, MAL, CSRP2, CCNB1, TMEM176B, S100A6
